SID-7969543
Homo sapiens, Enrichr library LINCS L1000 Chem Pert Consensus Sigs

Set type: genes differentially expressed after treatment with a drug or compound
Resource: https://maayanlab.cloud/sigcom-lincs/#/Download

Up-regulated or higher (244):
ACP6, ACTB, ADA2, ADGRF5, ADGRL2, ADGRL4, ADIPOQ, ADNP2, AGAP1, AGPAT2, AKAP12, ALDH3B2, ALG5, ANGPT1, ANO1, ANP32A, ANXA3, APH1A, APLNR, ARHGAP29, ATP2A3, AURKA, AURKB, AZU1, B4GAT1,
BANF1, BDNF, BMI1, BMP2, BST2, BTBD3, C1QA, C1QB, C7, CAB39, CALML5, CANT1, CCL21, CCNF, CD200, CD34, CD36, CDH19, CDH5, CDK6, CERK, CHGA, CHST2, CLC, CLDN5,
CLINT1, CLTC, CLU, CNOT7, COL9A2, COPS7B, CPE, CPNE1, CRIP2, CSF2RB, CSRP2, CTSA, CTSC, CUL3, CX3CL1, CXCL14, CYTL1, DBH, DCX, DDA1, DDX39A, DEFB1, DEPDC1, DEPTOR, DGAT1,
DLC1, DNAJB1, DNAJB6, DPM3, DSC1, ECE1, EFEMP1, EFNB2, EGFL7, ELF5, ELMO1, ERAL1, ERG, ERLIN2, F2RL1, FABP4, FAR2, FCHO1, FLG, FLOT2, FNBP1L, FSD1, FZD6, FZD7, GAL,
GANAB, GAP43, GGH, GIMAP6, GNAI1, GNAS, GNG11, GPRC5B, GPX3, GRWD1, HACD3, HAND1, HEY1, HEY2, HMGB1, HMGN3, HNRNPA0, HNRNPM, HPCAL1, HPGDS, HYAL2, IARS2, ICAM2, IFRD2, IGLL1,
IKZF1, IL2RG, ILF2, ITGA2B, ITGA3, KCNN4, KDR, KIF20A, KLK5, KLK7, KRT7, LAPTM4B, LGR4, LSM5, LYPD1, MAP1S, MCF2L, MCUR1, MECOM, MEF2C, MGLL, MMRN1, MSN, MTUS1, NBEA,
NCAPG, NCAPH, NCF4, NECTIN3, NES, NR2F6, ODAM, OSBPL1A, PARP2, PARPBP, PCDH9, PCK1, PCOLCE2, PDIA3, PDZD2, PGLS, PHF10, PHOX2B, PIR, PLCB3, PLPBP, PLTP, PLXND1, PPARG, PPIB,
PPOX, PPP2R2B, PRDX4, PRG2, PRKCA, PRKCSH, PRMT1, PRODH, PRTN3, PTPRN2, PUF60, RAB2A, RAG1, RAPGEF5, RBP1, RBPMS, RCN2, RGS5, RNF167, RPA3, RPS27L, SAMM50, SARAF, SCAMP3, SCAND1,
SELPLG, SF3B4, SI, SLC25A32, SLC29A1, SORL1, SOX11, SOX9, SPAG5, SPC25, SPCS1, SPRY2, SPRY4, SRI, SRSF10, STAP1, STUB1, STX1A, SUB1, SUSD5, SV2A, TAF15, TAF9B, TAGLN2, TBXAS1,
TECR, TEK, TIAM1, TIE1, TIMM9, TIMP4, TRMT112, TRMT5, TUBA1A, TUBB2B, TYRP1, UBE2C, UBE2S, USP22, VPS72, VWF, WWTR1, XPNPEP1, ZNF512B

Down-regulated or lower (246):
MT1F, SCUBE2, PLCB1, KMO, CREM, R3HDM2, SLC7A11, ADRB2, MYL2, GTF2H3, HOPX, CRKL, IRF6, S100A2, DNAJC12, TTN, PATJ, SEL1L3, NR2F2, FAXDC2, ACTA1, RHOBTB3, GABBR1, PRPF4, PRAME,
TNFAIP6, USP15, NCF2, TCF7, MAPK1, SLC24A3, PCK2, FOSL2, NT5E, TMEM268, MMP12, GAS1, HSD17B6, TBX3, ZMAT3, ERBIN, DSP, DSG3, CAST, EIF1AY, PTK7, FNBP1, PDLIM5, TGFBR3, CSAD,
AK4, CAPN2, NPIPB3, SIAH2, FAP, KRT13, ECM1, HAUS2, COLEC12, SPRR3, CTSK, SORD, C3, SVIL, HOXB2, ZNF160, KRT19, NR0B1, CFB, STX3, SRC, DCN, CAPG, RPS4Y1, KRT23,
CYP1B1, ASPN, ZFYVE16, STK10, ZNF611, GPRC5A, RAI14, GDF15, CACNB2, HIC2, SPON2, EMP1, SH3BGRL, NOTCH2NLA, CXCL8, MMP7, VEGFA, SMAGP, SCD, OSBPL8, COL5A2, MLPH, CAMK2N1, OAS3, TLR4,
HS2ST1, BIRC3, NUPR1, TMT1A, RRAS2, REL, HMOX1, KRT17, TRIM22, EXPH5, SLC6A8, S100A9, STC2, PCP4, IGFBP5, PLA2G12A, DDIT4, RIPOR2, ATP6V1D, PGAM1, KYNU, PPP1R3C, VCAN, RARRES2, ZFP36L1,
OAS2, S100A7, ADM, HSPA2, MBOAT7, ALAS2, GREB1, KIAA0753, COX7A1, SERINC5, SLC1A3, BLNK, ZKSCAN1, KLHL21, MAST4, MOCOS, MT1G, DMXL2, PEG3, KRT6A, CD99, SLC1A1, S100A14, PLEKHA5, GOLGA8A,
BAZ1A, GPR137B, SLC16A1, KLF6, SERPINE2, COL10A1, SLC38A2, GLUL, ALDH5A1, SPON1, DDIT3, CKM, CALHM2, STAT6, SCNN1A, ABAT, STEAP1, TMEM158, FN1, BTG1, FBLN1, PLEK2, MYBPC1, BIRC2, IFI44L,
ALDH1A2, RIOK3, OSR2, IFI6, IFITM1, AHNAK, PI4KA, KCNJ15, RAMP1, ZNF44, CDK14, SERPINB2, NBL1, LEF1, FBP1, CDH1, MMP14, NFATC3, MT1E, SLC39A6, OAS1, SERPINF1, COG5, TNNI2, WDR7,
CKB, STK38, TAOK3, CSTA, ARID5B, CSTB, MMP11, IL1A, KRT5, HERPUD1, SOD2, SERPINA1, KCND3, MME, RHCG, AGT, IFITM3, TFF3, IFI27, MX2, LRRC15, ISG20, CRYBG1, MICAL2, ADAM8,
SLC16A6, ACTN2, LYST, ATP8B1, ZNF106, HECTD4, TOX3, FGFBP1, SFRP4, MT1M, AQP9, COL4A5, MX1, SERPINA3, EEF1AKMT3, CCL20, ISG15, MS4A1, MB, IL1RN, COL11A1
